TNFRSF21
Homo sapiens, Harmonizome dataset CM4AI KOLF21J CRISPRi Gene Perturbation Atlas

tumor necrosis factor receptor superfamily, member 21. This gene encodes a member of the tumor necrosis factor receptor superfamily. The encoded protein activates nuclear factor kappa-B and mitogen-activated protein kinase 8 (also called c-Jun N-terminal kinase 1), and induces cell apoptosis. Through its death domain, the encoded receptor interacts with tumor necrosis factor receptor type 1-associated death domain (TRADD) protein, which is known to mediate signal transduction of tumor necrosis factor receptors. Knockout studies in mice suggest that this gene plays a role in T-helper cell activation, and may be involved in inflammation and immune regulation. [provided by RefSeq, Jul 2013] (NCBI Entrez Gene Database, 27242)

Set type: gene perturbation
Association: gene-gene perturbation associations by differential expression of gene A following perturbation of gene B
Measurement: gene expression by RNA-seq

Increased expression (252):
TMIE, TMPRSS11F, TMPRSS11A, HRH4, STKLD1, CARD18, SLC5A9, FAM167B, ZNF491, OR52H1, ENTHD1, PRICKLE2, MAGEA4, CCDC116, SRL, IFT22, IL15RA, COX7B, CAPN14, ACTL10, ATP13A4, ATP13A5, TBX20, USH1G, ARHGDIB,
LTC4S, GPR6, RAB14, HES7, FDXACB1, ARSF, TRIM72, BRINP2, UBE2U, ARSI, ADAMTSL2, NCKAP1L, ABCG5, ABCG4, C1orf141, FTCD, TLX2, ADH1C, SPDYE4, IQCJ, LIX1L, OSR2, LRRC55, KCNJ1, PAX2,
CSMD3, LILRB5, RAB3A, XCL1, SLC30A2, SLC28A2, LOC107986837, CENPVL3, CFAP206, GARIN1A, RTL5, RTL9, SMIM41, DERPC, GNGT2, RAG2, ST6GALNAC2, CAPN9, DIP2B, CCNP, CFAP276, SCPPPQ1, OR9H1, CSNK2A2IP, IGBP1C,
TBC1D3I, EXOC1L, LRRC8C-DT, LIPT2-AS1, NOTCH2NLB, CIMAP1D, C1orf202, GNG5B, GPR34, MYH1, CLDN24, INSRR, TBX3, SLC9A3, SLC9A2, SLC45A2, MYH15, KCNAB3, LOC124900192, HPR, TNFRSF18, PTGDR2, RBM44, ABHD15, VN1R1,
TMPRSS6, IFIT1B, TMEM40, FAM228A, GATA1, PARVG, MS4A5, SMC3, IL16, ASIC3, SAMD11, IRF8, MC5R, SUPT20HL2, CSTA, SPATA31E1, CAMK2B, ERICH6B, WFDC9, TNP2, F2RL2, TCP11X2, RANBP3L, ENTPD2, BAHCC1,
RFX3, KCNK9, OR13A1, CD177, BOLL, MAGEB17, SERPIND1, BMX, GP1BB, FOXP2, DACT3, CDH26, ITGBL1, KCNK3, MUC16, VWA3A, SLC38A8, AKR7A3, QRFP, C1orf105, SERPINB8, PLA2G2C, KCNA5, PCDHAC2, PPP1R27,
SFTA2, C22orf31, GOLGA8K, CA5A, VWF, IL19, TEKT5, GRIN3B, RAB40AL, NGFR, ZNF843, ASTL, TBX1, VSTM1, SULT1E1, RBM20, ACSBG2, RAD9B, SUN3, F2, KCNRG, NFE2, DCST1, IRX1, HLA-DRB5,
LOXL4, MROH2A, NLRP5, KIF15, OR14A2, OXER1, WAS, CLCF1, CX3CR1, S100A2, IDUA, TUFT1, CAPS, TSHZ1, RSPH1, LDHC, GSTT2, CHRNB2, FAM110B, SLC25A21, PPP1R3C, OR10G3, CD8B, SLX1A, ZPLD1,
ADRA1B, PPP1R3G, CLEC4E, SPDYE2B, KCNJ16, CBR3, C5AR2, ANGPTL7, CEP170, DNAH9, SNAPC3, SUMO2, B4GAT1-DT, SNED1, MRPL10, ZNF506, DUSP13B, H4C1, WIPI1, PEX5, TMEM52, CRYZL2P-SEC16B, SMPDL3A, ANAPC2, GOLGA5,
FBXW7, MRPL52, DLGAP5, NETO1, DROSHA, SCHIP1, SWI5, IFNAR2, CD24, CCR10, SRA1, YARS2, ORC5, SUCLA2, RTN2, TBL1X, ADHFE1, STIMATE, EFNA5, RAPGEF2, ELOVL6, SLC16A14, TOMM22, MORN2, TMEM63B,
USP11, TYMS

Decreased expression (119):
- FGF16 (fibroblast growth factor 16)
- GNRH1 (gonadotropin releasing hormone 1)
- PTGER3 (prostaglandin E receptor 3)
- GADL1 (GAD like acidic amino acid decarboxylase 1)
- SUSD2 (sushi domain containing 2)
- FAM221B (family with sequence similarity 221 member B)
- SLC39A4 (solute carrier family 39 member 4)
- MOAP1 (modulator of apoptosis 1)
- TCL1B (TCL1 family AKT coactivator B)
- SOX10 (SRY-box transcription factor 10)
- CHRNG (cholinergic receptor nicotinic gamma subunit)
- MYO1E (myosin IE)
- BLOC1S3 (biogenesis of lysosomal organelles complex 1 subunit 3)
- SOST (sclerostin)
- RPP14 (ribonuclease P/MRP subunit p14)
- A1CF (APOBEC1 complementation factor)
- AMDHD1 (amidohydrolase domain containing 1)
- GLRA1 (glycine receptor alpha 1)
- IL17D (interleukin 17D)
- AOC1 (amine oxidase copper containing 1)
- SGK2 (serum/glucocorticoid regulated kinase 2)
- ZNF619 (zinc finger protein 619)
- METTL14 (methyltransferase 14, N6-adenosine-methyltransferase non-catalytic subunit)
- GRM2 (glutamate metabotropic receptor 2)
- PROKR1 (prokineticin receptor 1)
- MEI4 (meiotic double-stranded break formation protein 4)
- IQGAP3 (IQ motif containing GTPase activating protein 3)
- CYC1 (cytochrome c1)
- STX11 (syntaxin 11)
- UBXN2A (UBX domain protein 2A)
- PANK4 (pantothenate kinase 4 (inactive))
- CFAP77 (cilia and flagella associated protein 77)
- MTRFR (mitochondrial translation release factor in rescue)
- TEKTIP1 (tektin bundle interacting protein 1)
- CFAP97D1 (CFAP97 domain containing 1)
- C2orf92 (chromosome 2 open reading frame 92)
- GTSF1 (gametocyte specific factor 1)
- EXOC3L2 (exocyst complex component 3 like 2)
- SPDYE17 (speedy/RINGO cell cycle regulator family member E17)
- SMOC1 (SPARC related modular calcium binding 1)
- CPED1 (cadherin like and PC-esterase domain containing 1)
- ELAVL2 (ELAV like RNA binding protein 2)
- STAR (steroidogenic acute regulatory protein)
- ZBTB16 (zinc finger and BTB domain containing 16)
- ZNF639 (zinc finger protein 639)
- SGSM2 (small G protein signaling modulator 2)
- GPATCH1 (G-patch domain containing 1)
- OAF (out at first homolog)
- PRR12 (proline rich 12)
- SPDYE12 (speedy/RINGO cell cycle regulator family member E12)
- CCDC106 (coiled-coil domain containing 106)
- PTTG1IP (PTTG1 interacting protein)
- LRRC17 (leucine rich repeat containing 17)
- CAMK2A (calcium/calmodulin dependent protein kinase II alpha)
- TNS1-AS1 (TNS1 antisense RNA 1)
- GSTT2B (glutathione S-transferase theta 2B)
- ANKRD63 (ankyrin repeat domain 63)
- RELT (RELT TNF receptor)
- KLK14 (kallikrein related peptidase 14)
- WDR49 (WD repeat domain 49)
- NOX3 (NADPH oxidase 3)
- FAM209A (family with sequence similarity 209 member A)
- PNP (purine nucleoside phosphorylase)
- ITGB3 (integrin subunit beta 3)
- PAQR7 (progestin and adipoQ receptor family member 7)
- PSMG4 (proteasome assembly chaperone 4)
- PCDH20 (protocadherin 20)
- CSPG4 (chondroitin sulfate proteoglycan 4)
- LGALS14 (galectin 14)
- NT5C1B (5'-nucleotidase, cytosolic IB)
- CRYBA4 (crystallin beta A4)
- TNFRSF21 (TNF receptor superfamily member 21)
- MXRA5 (matrix remodeling associated 5)
- PSD (pleckstrin and Sec7 domain containing)
- RASGRP4 (RAS guanyl releasing protein 4)
- GPATCH4 (G-patch domain containing 4 (gene/pseudogene))
- AFAP1L2 (actin filament associated protein 1 like 2)
- LAP3 (leucine aminopeptidase 3)
- COPB1 (coat protein complex I subunit beta 1)
- PRRG4 (proline rich and Gla domain 4)
- MROH7 (maestro heat like repeat family member 7)
- C19orf81 (chromosome 19 open reading frame 81)
- IQSEC2 (IQ motif and Sec7 domain ArfGEF 2)
- SYNDIG1L (synapse differentiation inducing 1 like)
- ZMYND19 (zinc finger MYND-type containing 19)
- SH3BGRL (SH3 domain binding glutamate rich protein like)
- MTFR1L (mitochondrial fission regulator 1 like)
- PRKAR2A (protein kinase cAMP-dependent type II regulatory subunit alpha)
- IDH3B (isocitrate dehydrogenase (NAD(+)) 3 non-catalytic subunit beta)
- P4HA1 (prolyl 4-hydroxylase subunit alpha 1)
- HPN (hepsin)
- ZSWIM5 (zinc finger SWIM-type containing 5)
- RPL39 (ribosomal protein L39)
- FBXO10 (F-box protein 10)
- PREX1 (phosphatidylinositol-3,4,5-trisphosphate dependent Rac exchange factor 1)
- ARPC2 (actin related protein 2/3 complex subunit 2)
- SEMA7A (semaphorin 7A (JohnMiltonHagen blood group))
- GTF3C1 (general transcription factor IIIC subunit 1)
- PCDH7 (protocadherin 7)
- NRBP2 (nuclear receptor binding protein 2)
- SLC22A23 (solute carrier family 22 member 23)
- CENPW (centromere protein W)
- TAF4B (TATA-box binding protein associated factor 4b)
- NAIF1 (nuclear apoptosis inducing factor 1)
- RIN3 (Ras and Rab interactor 3)
- ATP5MF (ATP synthase membrane subunit f)
- CSRNP3 (cysteine and serine rich nuclear protein 3)
- IMMP2L (inner mitochondrial membrane peptidase subunit 2)
- ERCC2 (ERCC excision repair 2, TFIIH core complex helicase subunit)
- DOCK10 (dedicator of cytokinesis 10)
- DNAH14 (dynein axonemal heavy chain 14)
- DPH6 (diphthamine biosynthesis 6)
- KIF27 (kinesin family member 27)
- MAOB (monoamine oxidase B)
- COL28A1 (collagen type XXVIII alpha 1 chain)
- VPS52 (VPS52 subunit of GARP complex)
- SHROOM4 (shroom family member 4)
- FUBP3 (far upstream element binding protein 3)
- ZNF598 (zinc finger protein 598, E3 ubiquitin ligase)
